Organism: Homo sapiens
Source: Harmonizome dataset LINCS L1000 CMAP Chemical Perturbation Consensus Signatures
Set type: small molecule perturbation
Association: gene-small molecule associations by differential expression of gene following small molecule perturbation
Measurement: gene expression by L1000 assay

Increased expression (186):
KIF16B, TMCC1, FKTN, SACS, CEP112, ATR, P2RY6, CCIN, GSTCD, CIAPIN1, ACSM1, CTSC, NDE1, NDNF, PTCH1, SLC34A2, FOXF1, MTRR, RET, HSD3B1, CARD10, RHOBTB2, KCNMB4, WWC1, LIMS1,
FAM13B, SFTPB, GALNT6, INPP4B, AMACR, EMID1, ALDH1A3, LGALS1, SERPINB9, HTR3A, MID1, PRPS2, PPEF1, RAI14, CNDP2, HELLS, FEZ2, HSPA12A, EPB41L3, SOWAHC, SHLD2, SV2C, SLF2, TFPI2, RPL23AP32,
ANKRD28, PON2, GPR157, FSTL1, ERC1, NR2F6, SFTPA2, DAB1, ANO2, PMS1, PTK2, NPAT, C6orf15, SPTLC2, CCNJL, MRPL3, DACH1, IL20RA, FZD2, SUB1, SAMD4A, ANOS1, SLC39A8, BMP5, TUSC3,
FUT8, RAPGEF5, CXCL14, NECTIN3, DRAM1, ARHGEF10, FLRT3, TM4SF1, RFTN1, TRIO, TOX, KLHL28, C1orf21, DELE1, ARFGEF2, PRDM5, TRMT61B, POLR1B, QPCTL, SLC75A1, PDLIM1, NT5M, PLEKHA5, LY6G6C, CHRNA9,
PGRMC1, SYNPO, CHRNA6, SLC26A2, PDE4D, CDH5, ETV4, CDC42BPA, SFN, KCNJ12, LPAR1, GNG10, ZBTB20, CCDC91, HOXB5, KHDRBS3, NME6, TNFSF10, TRPC1, ZNF623, ESF1, TRIM9, FGF20, C2CD5, WWTR1,
NDUFS6, DRD2, APBA3, HOXD1, NLGN1, MTUS1, NOC3L, GLI2, SPN, DEPDC1B, MVB12B, SDHA, PSG1, CNTNAP2, GDF10, POLE2, GCFC2, PLIN2, UBE2D2, QTGAL, CD226, ETV5, NDUFAF7, MTIF2, GNL3L,
LYRM1, PNPO, MINDY3, OGG1, NR2F2, LPP, NKAPD1, MAB21L1, TRADD, CSTF2T, RBMS2, SMAD2, SGCE, NFIB, PNMA2, PUDP, PWP1, LGALS3BP, PNPLA4, KIF5B, MAGI1, CYP2U1, RNF43, CTNNAL1, RIMS2,
ACSL5, NR2F1, DPP4, PLK2, ADCY7, ANGEL2, AXL, CAVIN3, SCN10A, SYNJ2BP, FBLN5

Decreased expression (153):
SEC13, DHPS, CLK3, DEDD, CLSTN1, CDK2AP2, AARS1, ULBP2, H1-2, PLCG2, P4HA2, KDM2A, SRF, COQ8A, POFUT2, RRAGA, RAG1, PHGDH, MXD1, PAX9, TYK2, WASF2, YJU2B, LUC7L, ZBTB5,
NUPR1, MED20, BST1, HOXD10, PKD1, IBSP, GYS1, GFPT1, C11orf24, ASH2L, KIAA0513, C5AR1, GLUL, H2BC21, DUSP9, PPP1CA, DIRAS3, BCL2L11, ATP8B2, EIF4A3, RBM4, HLX, UAP1, PLOD2, ADAMTS2,
FOCAD, YBX1, APH1B, SRPRB, ACBD3, NUP133, AEBP1, POLDIP3, AKR1A1, ODC1, TTC3, TAF12, UBE4B, NDUFV2, MARS1, RAF1, DYNC1I1, JAG1, F5, CRELD1, SART1, CLEC5A, KDELR2, CYP2E1, AIP,
TAGLN3, ATP2A3, NAB2, NAA50, FIP1L1, SND1, MAP1A, LRRC15, WTAP, DLX5, SLC43A1, CYB5R3, COMP, RBM25, B4GALT3, HPCAL4, SLC39A14, SRP54, SCMH1, BMP8A, IFNB1, BECN1, LMTK2, PDE4DIP, TREM1,
ZFPL1, ZFP36L2, CDKN1A, MANF, MZF1, HEXA, FXR2, MUC5AC, LTF, FGF7, CYTH2, FCMR, CASC3, COL11A1, SSBP3, NDEL1, PLPPR2, PADI4, WHR1, GRB14, RAD9A, YIPF3, CAMP, ULK1, DNAJC3,
TM9SF2, CORT, PBX2P1, ELL2, SRRM1, EIF4EBP1, ITCH, CA2, SF3B2, ALPG, ENTPD7, TSPYL2, SLC3A2, WBP1L, MLX, CCPG1, SERF2, ASNS, FURIN, ETFA, LOX, NKX2-5, PTCRA, KLHDC3, SLC27A5,
LIMS2, CLCNKB, CGREF1

Set: BRD-K94480039
